Set: Prednisolone-184 mg/kg in Water-Rat-Kidney-5d
Species: Rattus norvegicus
Database: Enrichr library DrugMatrix
Set type: genes differentially expressed in rat or human cells and tissues after a compound
Resource: https://ntp.niehs.nih.gov/drugmatrix/

Up-regulated or higher (365):
Abhd14b, Abhd17c, Acaa1b, Acox1, Acss2, Acta2, Adam10, Adamts1, Adh1c, Adi1, Adss2, Ak2, Ak4, Akap17a, Akr1a1, Akr7a3, Alad, Alb, Aldh6a1, Amfr, Anapc2, Ap2m1, Arf4, Arf5, Arl1,
Atf3, Atf6b, Atp5f1c, Atp5mc2, Atp5mc3, Atp5pb, Atp6ap2, Atp6v1a, Bckdhb, Bhlhe40, Bri3, Bsg, Btg2, Calb1, Calm3, Camta2, Canx, Casr, Cd63, Cdc42, Cdh1, Cdk19, Cdv3l1, Ces1c, Chd1l,
Chd7, Cib1, Cisd1, Cisd3, Clcn1, Cldn3, Clic4, Clta, Cltc, Cltrn, Cmpk1, Coa5, Comt, Copa, Copb2, Cotl1, Cox5a, Crem, Crtap, Cryab, Cstb, Cth, Ctsc, Cubn, Cxcl10,
Cxcl11, Cxxc5, Cyb5a, Cycs, Cyp2e1, Cyp4a8, Cyp4f6, Cyp51, Dab2ip, Dcph1, Ddi2, Ddx27, Degs1, Dio1, Dmgdh, Dpp4, Dpys, Dstn, Dusp5, Dusp7, Dynll1, Echs1, Eef1b2, Egf, Ehd1,
Ehhadh, Eif4a1, Eif4g2, Enpep, Epcam, Ephx2, Erp29, Esd, Ethe1, Ezr, F3, Fahd1, Fat1, Fbp1, Fbxo7, Fcgrt, Fh, Folr1, Ftcd, Fzd5, G0s2, Gabarap, Gadd45a, Galnt11, Gatm,
Gclc, Gclm, Gdf15, Ggh, Gk, Glmp, Gnmt, Gp2, Gpx3, Grn, Gsta2, Gstm1, Gsta3, Gstp1, Gstt3, Gucy1b2, Hao2, Hbs1l, Herpud1, Hibadh, Higd2a, Hmga2, Hnmt, Hnrnpa1, Hp, Hpcal1,
Hprt1, Hsd11b2, Hsd17b2, Hspa5, Hspe1, Hypk, Ibsp, Id3, Idh3g, Ier2, Ifrd1, Igsf11, Irak2, Irf1, Itgb1, Ivns1abp, Jun, Junb, Kcna2, Kiaa1191, Klk1b3, Lamtor1, Ldha, Ldhd, Lenep,
LOC100125365, LOC120102456, Lrp2, Lrpap1, Lypla2, Macir, Maf, Manba, Map2k1, Mapk6, Mgat3, Mgst1, Mif, Mmp11, Mpc1, Msh2, Mtm1, Mtmr6, Myh9, Napa, Nat8f3, Ndel1, Ndfip1, Ndufb5, Ndufv2,
Nedd8, Nfe2l2, Nherf1, Nipsnap1, Nlrp6, Nme1, Npm1, Nr1d2, Nr1h4, Nudt16l1, Odc1, Oplah, Osgin1, Oxa1l, Pcbp1, Pck1, Pcyt1a, Pdia3, Pdk2, Pebp1, Per1, Pgam1, Pgap6, Pi4ka, Picalm,
Pkig, Plau, Pld1, Plekhb2, Pllp, Pnrc1, Ppp1cc, Ppp1r14a, Ppp2ca, Ppp2r1b, Prdx1, Prkd3, Proc, Prss8, Psat1, Psma1, Psmd2, Psmd3, Psmd6, Psme4, Tep1, Ptgds, PTHR1, Pts, Pttg1ip,
Pyroxd2, Rab11a, Rab11fip3, Rack1, Ranbp1, Rb1, Rbpms2, Retsat, Rfk, RGD1564906, RGD1565889, Rhbdf1, Rheb, Rida, Rnasek, Rnf19a, Rock2, Rpl10, Rpl23, Rpl39, Rpl6, Rps11, Rps6, Rps6kl1, Rufy3,
Sdhb, Sec11a, Sec22b, Sec31a, Selenop, Sephs1, Sephs2, Septin4, Serp1, Sft2d1, Sgta, Sik1, Slc12a2, Slc22a1, Slc22a19, Slc22a5, Slc25a25, Slc25a3, Slc25a30, Slc25a4, Slc27a2, Slc2a2, Slc2a5, Slc37a4, Slc3a1,
Slc3a2, Slc44a4, Slc6a18, Slc6a8, Slc7a12, Slc7a9, Smad5, Smpd1, Snx3, Snx6, Sod1, Sostdc1, Spp2, Sptbn1, Srsf5, Stat3, Sult1a1, Sult1c2a, Sult2a2, Dst, Swi5, Sypl1, Tagln, Tagln2, Tff3, Tgif1,
Tgm2, Thada, Timcc, Tmbim6, Tmed2, Tmem150a, Tmem252, Tmem51, Tmlhe, Tnfrsf9, Tns1, Tpm4, Tpt1, Tram1, Trim28, Trim35, Tsc22d1, Tst, Txnip, Uap1l1, Ube2b, Ube2e2, Ube2z, Ubqln1, Uso1,
Vamp2, Vapb, Vmp1, Wbp2, Wdr1, Wfdc2, Wls, Ybx3, Ythdf3, Zfp36, Zfp36l1, Zfp36l2, Zfp638

Down-regulated or lower (235):
Mtarc2, Stt3b, Spp1, Kifc1, Tmed9, HIAT1, Snapin, Mrps5, Cnot8, Atrnl1, Atp2b1, Rab5a, Col4a5, Cxcl12, Ddc, Mrpl45, Cela1, Selenof, Uba2, Marcks, Alcam, Rab29, Etnk1, S100a16, Fmo1,
Prodh2, Vegfa, Adora3, Coprs, Hadhb, Irf2bpl, Crb3, Copz1, Tnc, Mmp2, Ndufs2, Apoo, Depp1, Sorbs1, Aspa, Chchd3, Igfbp5, Ybx1, Pabir1, Rps17, Mrpl16, Rab17, Dlat, Tmem50a, Rab5if,
Sar1b, Nptxr, Calml4, Pcolce, Gldc, Mrps33, Emc3, Pmpca, Vps51, Prph, Pecr, Thnsl2, Mrpl9, Osbpl9, Hpgd, Cox14, Uqcc2, Cox19, Oser1, Atp1b1, Mrps7, Cops9, Churc1, Banf1, Cd74,
Nr1h3, Espn, Rps19, Aadat, Acsm2, Rps20, Inmt, Cdc50a, Rpl21, Slc4a4, Sparc, Aif1, Hsbp1, Map4k3, Hmgn1, Eps8, Yme1l1, Laptm4b, Ndufa3, Uqcrc2, Rnls, Dcxr, Macrod1, LOC100910973, Mrps23,
Dao, Creld1, RGD1561181, Mdh2, LOC682217, Rps3a, Crat, Uqcrh, Cuta, Tceal9, Txn1, Nme2, Fth1, C1qc, Pgcka1, Ppp1r1a, Mcrip2, Tpcn1, Iah1, Wdfy1, Dnajc15, Tsen34, Ltbp4, Haao, Cdip1,
Echdc2, Cul3, Capn15, Gal, Timm8a1, Dus1l, Lamtor2, Nlgn2, RT1-Da, Clp1, Med1, Vps29, Gnpnat1, Lyz2, Akr1b1, Serf2, Rbis, Sars1, Atp5f1a, Ntmt1, Gng13, Pgk1, Glod5, Amacr, UGT1A6,
Tubb4b, Dnpep, Ccl6, Selenow, Ssr2, Guk1, Cryz, Col6a3, Nfib, Cnn3, Fxyd2, Lage3, Mxd4, Hspa8, Naxe, Anpep, Pcca, Rbbp7, Lypla1, Pmvk, Anp32a, Anxa1, Pccb, Slc25a45, S100a13,
Defb1, Rps15, Hrg, Ubl3, Efr3a, Rarres2, Psme1, Vdac3, RGD1565157, Pxmp4, Atp5mf, LOC690109, Ndufb8, Yipf1, Acat1, Ndufb11, Prc1, Sparcl1, Ankrd13c, Polr2f, Msl2, Inhbe, Sirt5, Prdx2, Acy1,
Ndufa5, Acadvl, Tyrobp, Ghdc, Mrpl53, Ctsh, Fbln5, Timm13, Bkgd, Sat2, Nid2, Rpl32, S100a4, Cops6, Park7, Agxt2, Scnm1, Dcn, Krt7, Ivd, Lgals3bp, Tsc22d4, Hadh, RT1-DMb, Kmo,
Xpo7, Tmem254, Rbp1, Msrb1, Rpsa, Babam2, Popdc2, C18h18orf32, Pfdn5, Tacr1
